# CPC012 MCF7 6H-BRD-A50388635-10.0

Organism: Homo sapiens
Source: Enrichr library LINCS L1000 Chem Pert
Set type: genes differentially expressed after treatment with a drug or compound
Resource: https://clue.io/

Up-regulated or higher (22):
ABCA4 ABHD2 ADCY9 ADH5 APBA1 APC2 APOA1 ATXN7L1 BIRC2 CAMK2B CD80 CTDSP2 CTDSPL FAIM FGFR4 FXYD7 FZD1 GABRP GADD45B GRN GZMK HS6ST1

Down-regulated or lower (11):
IGF2BP2, IPO9, AOX1, ANK1, IRF5, PIP4K2A, PIP, PTPRK, KHDRBS1, NRXN3, IL16
